Gene set: LJP005 MCF7 24H-HG-5-113-01-3.33
Species: Homo sapiens
Database: Enrichr library LINCS L1000 Chem Pert
Set type: genes differentially expressed after treatment with a drug or compound
Resource: https://clue.io/

Up-regulated or higher (16):
AOC1, BCL2A1, DDIT4, DDX3Y, EIF1AY, GARRE1, IGF2BP3, KDM5D, NELL2, PAIP1, PHGDH, RPS4Y1, SELENBP1, SELENOP, TSKU, ZNF91

Down-regulated or lower (26):
CAV1 RFC2 DPYSL2 CELF2 VCAN GINS2 FABP5 RANBP1 RAB4A SEMA3C HLA-DQA1 PHLDA1 CCNE2 S100A7 ATAD2 HSPB8 CD58 MSMB AKR1C1 H2AX SMC1A S100A8 TUBB6 FHL1 PSIP1
MYBL1
